Organism: Homo sapiens
Source: CM4AI KOLF21J CRISPRi Gene Perturbation Atlas, Harmonizome

Up-regulated genes (199):
ABCA4, ABCA9, ABCC9, ACE2, ACTL10, ADGRF5, ADGRG7, ADIG, ADRB1, AP3B1, APOA2, ASDURF, ASPDH, ASTL, ATOH8, AWAT2, BCL2A1, BTK, C11orf91, C1orf162, C8orf74, CA5A, CD1C, CD22, CDCA5,
CELA3B, CHI3L2, CHRNA6, CIMIP2C, CLEC1A, CLEC2A, CMTM5, CNPPD1, COA3, COTL1, CRH, CRX, CSK, CXCR5, CYP2E1, DAPP1, DHRS9, DKK1, DMP1, DNAAF6, DSN1, DYNLRB2, DZIP1, EBF2, EN1,
EPHB3, EPO, ERICH4, ESAM, EVPL, EXOC6, FAM149A, FAM221B, FAM228A, FAM240A, FAM9B, FBXO40, FGF10, FGF17, FHOD1, FMO3, FOLR1, GAL3ST2, GBP3, GCSAML, GJA3, GLP2R, GLRA1, GLT6D1, GNAI2,
GNG5B, GNL3L, GOLGA8N, GOLGA8T, GOT1L1, GPR12, GYPB, H2BC12L, H3-5, HAO2, HCK, HLX, HORMAD1, HRG, IGFBP7, INHBA, INTS2, ITGB3, KCNA6, KCNF1, KCNJ5, KCNT1, KLF2, KLK12, KRT6B,
LGALS2, LOC114841035, LRRC24, LRRC32, LRRC71, LRRC74B, LST1, MAGEA2, MAS1, MFAP4, MISFA, MORN5, MUC22, MYOCOS, NDUFB3, NOTUM, NPIPA8, NTN3, NUTM2B, NXF3, OR13A1, OR2B11, OR52N4, OR5AC2, OR9H1,
OTOA, PAG1, PATE1, PCNA, PFDN6, PITX3, PLA2G2C, PLG, POTEA, PRB4, PRDM12, PRPF38B, PRR23E, PRR35, PRSS54, PRSS56, PSMB4, PTGDR2, QSOX1, RASSF6, RFPL3, RGS18, RHOXF2, RIOK3, RIOX2,
RNF148, RPL17, RPL18A, RPL35, RTL8C, RUNX1, SAA2, SAMD5, SCNN1B, SCRT2, SDR9C7, SIX1, SLC18A3, SLC22A24, SLC25A35, SLC28A2, SLC45A2, SLC4A1, SLC7A4, SLC9A3, SLITRK1, SLX1A, SOX17, SPAG8, SPINK9,
SRD5A2, SSU72L3, ST6GALNAC3, STBD1, STX1A, TCEAL8, TMEM223, TMEM35B, TMPRSS11A, TMPRSS3, TRPC5OS, TSPAN1, TTC13, UGT1A8, UGT2B7, USH1G, USP26, VCPKMT, VSIR, VWA7, XCR1, ZMYND10, ZNF28, ZNF366

Silenced gene: AMMECR1L
